Gene set: GSE174383_2_v_0_ly6d_mouse
Species: Mus musculus (genes given as human orthologs)
Database: Harmonizome dataset RummaGEO Gene Perturbation Signatures
Description: k8y cr ly6d+ cells age 4 months post tamoxifen condition castrated pten wt subpopulation p7 yfp+ luminal prostate yfp+ly6d+ population vs k8py cr ly6d cells age 4 months post tamoxifen condition castrated pten ko subpopulation p6 yfp+ luminal prostate yfp+ly6d population (RummaGEO, )
Study: GSE174383
Link: https://rummageo.com/term-search?q=GSE174383
Set type: gene perturbation
Association: gene-gene perturbation associations by differential expression of genes across RNA-seq samples from NCBI GEO
Measurement: gene expression by RNA-seq

Increased expression (522):
ABCA2, ABCD3, ABCG2, ABHD3, ABHD8, ABRAXAS1, ACACB, ACOD1, ACOT11, ACOX2, ACSL6, ACTN4, ADAM10, ADAM8, ADGRA1, ADGRE1, ADGRF4, ADGRG7, AFG1L, AGFG1, AGPS, AGR2, AGT, AIF1L, AK4,
AKR1A1, ALDH1L1, ALDH5A1, AMIGO1, ANGEL1, ANKRD1, ANKRD13B, ANKRD9, ANXA2, ANXA3, AP1AR, APH1B, APOBR, AREL1, ARHGAP11A, ARHGEF10, ARMC5, ARPC1B, ARSA, ASAH2, ASB3, ASCC3, ATMIN, ATP10B, ATP2C2,
ATP4A, AURKA, B3GALT5, B3GLCT, BAK1, BATF2, BCL2L15, BMP3, BRAT1, BRD7, BRINP1, BSG, BTBD8, BZW2, C15orf62, C5orf63, C8orf88, CA8, CA9, CANT1, CAPN8, CARD14, CCDC122, CCDC80, CCDC88C,
CCL20, CCL28, CCNB1, CCNG1, CD164, CDA, CDH17, CDHR1, CFB, CFH, CFI, CFTR, CHAC2, CHD7, CHGA, CHL1, CHMP2B, CHODL, CHST9, CHTF18, CIP2A, CKAP2L, CLDN12, CLEC14A, CLEC4D,
CLEC4E, CLEC5A, CLEC7A, CLIC1, CLU, CMAS, CMPK1, CNKSR3, COL25A1, COL8A1, CPN1, CRAMP1, CRISP1, CSF3R, CSNK1G3, CST11, CTSH, CTXN1, CXCL13, CXCL17, CYB561, CYSTM1, DACT2, DBN1, DCLK1,
DDIT4L, DDO, DEFB136, DESI2, DHRS3, DMBT1, DNAJC3, DPH6, DPH7, DRC9, DTX4, DUSP5, DYRK1B, DYRK2, EDA2R, EEIG2, EFHC1, EGFLAM, EHF, EID1, ELAPOR1, ELFN1, ENGASE, EOGT, EPGN,
EPHA4, EPHX2, EPHX4, EPM2AIP1, EYA2, FAM167A, FAM25A, FAM3D, FANCG, FBXL15, FBXO16, FCGR1A, FFAR4, FGGY, FMNL3, FUCA1, FUCA2, FUT2, FUT4, FYCO1, GABRG3, GAD1, GALNT3, GCK, GCNT3,
GDPD2, GFRA1, GHITM, GINS4, GMDS, GNAI1, GNE, GNPDA1, GOLM1, GOLPH3L, GPAT3, GPR15LG, GPX2, GPX5, GRAMD1B, GRN, H3C13, HABP4, HDAC9, HDC, HK2, HMGCR, HP, HPSE2, HS6ST1,
HSD11B2, HSD17B7, ICE2, IDO1, IFIT2, IFT70B, IFT88, IGSF6, IL1A, IL1RN, IL2RB, INHBB, INPP5J, INSRR, INTS2, ITGA2, ITGA8, ITIH2, KCNA4, KCNJ16, KCNN2, KCTD14, KCTD21, KCTD9, KIAA0825,
KIF22, KIF3B, KIF4A, KLHL23, KNDC1, KRT19, KRT8, LAMP1, LAMP2, LARGE1, LASP1, LCOR, LGALS12, LGALS3, LHX6, LIF, LMCD1, LRATD1, LRG1, LRP11, LRP12, LRRC3B, LRRFIP1, LRRN1, LSR,
LY6E, LY75, MALRD1, MAN2B1, MAPK11, MBNL3, MDGA2, MEIS3, MELK, MFSD2A, MID2, MLKL, MLLT1, MMP9, MMS22L, MOCOS, MOSPD1, MRPS22, MSH6, MTF1, MTMR7, MTR, MUC13, MUC15, MVD,
MYH15, MYL12B, MYO5C, NAALAD2, NADSYN1, NAPEPLD, NCKIPSD, NCSTN, NDC1, NECAB1, NEK2, NEURL1, NFKBIE, NIN, NLRC5, NME5, NOSTRIN, NOXA1, NOXO1, NPHP3, NPRL3, NRIP3, NUCB2, NUP107, NUSAP1,
OAS3, ODAM, OLFM4, ORC3, OSGIN2, OTOP1, OXCT1, P4HB, PADI4, PAFAH2, PAK1IP1, PALD1, PALMD, PAMR1, PAQR4, PARP8, PCDHB15, PCYT1B, PDIK1L, PDLIM7, PDP1, PEX11A, PGAM1, PGAP2, PGCKA1,
PGK1, PGLYRP1, PGLYRP4, PHACTR1, PHKA2, PIGA, PIGR, PKD2L1, PKM, PLA2G4F, PLA2G7, PLEKHA8, PLEKHB2, PLEKHG1, PLOD2, PLXNB2, PMAIP1, PNLIP, POLR3D, POP1, PPA1, PPP1R1B, PRAG1, PRICKLE1, PRMT6,
PROB1, PROSER1, PSAP, PTGDR, PTPRJ, PXDC1, QPCT, QSOX1, RAB15, RAB44, RABEP1, RALGPS1, RANBP17, RAPGEF5, RARB, RASIP1, RASL10A, RBL1, RCAN3, RGS1, RGS4, RGS5, RHBDL2, RIPK2, RNF125,
RNF128, RNF135, RNF183, RNF186, RNF24, RNH1, RPN1, RPTN, RPTOR, RSAD2, RTEL1, S100A11, S100A8, S100A9, S100G, SCAMP5, SCAPER, SCCPDH, SCNN1B, SERINC2, SERPINB11, SERPINB2, SERPINI1, SFTPD, SGPP2,
SH3KBP1, SH3RF2, SHISA2, SLA, SLC10A2, SLC16A12, SLC16A4, SLC25A16, SLC25A40, SLC25A45, SLC26A4, SLC33A2, SLC35F5, SLC38A7, SLC39A11, SLC39A6, SLC43A2, SLC44A4, SLC46A2, SLC46A3, SLC4A7, SLC5A5, SLC5A8, SLC60A1, SLC9A2,
SLC9A7, SLITRK4, SLITRK6, SLPI, SMAD4, SNAPC1, SNIP1, SOX9, SPECC1, SPINT1, SPP1, SQOR, SRGAP1, SSTR2, ST3GAL3, STC1, STEAP1, STK35, STK38L, STOM, SYT1, SYT16, TAC1, TAF5L, TALDO1,
TAPBP, TAX1BP1, TCF12, TDRD5, TERB1, TES, TFF3, TGM5, TIFA, TINAGL1, TLCD4, TLK1, TLR1, TLR3, TMCC3, TMEM101, TMEM117, TMEM163, TMEM18, TMEM184C, TMPRSS4, TMPRSS6, TNC, TNF, TNFRSF11B,
TNFSF10, TNIP3, TOP2A, TPD52, TPI1, TRAF3, TREM1, TRIM13, TRIM15, TRIM21, TRIM31, TRIM32, TRIM36, TRIT1, TRMT2B, TRUB1, TSLIG2, TSPAN13, TSPAN8, TSPYL4, TTC21B, TTC39C, TTC6, TTC9, TUBA8,
TUBD1, UBD, UCP2, UPRT, UROS, USP35, UXS1, VAV3, VCAM1, VCP, VWA8, WDR4, WDR47, WSCD1, ZBTB40, ZBTB8B, ZC3H12D, ZDHHC13, ZFP14, ZNF251, ZNF358, ZNF618

Decreased expression (188):
ABHD12, ACKR3, ADM, ALDH6A1, APOE, APP, BCAM, C12orf75, CAVIN1, CAVIN2, CCDC184, CDH6, CEP97, CHP1, CIMIP2B, CNBP, CNN2, COL4A4, COX4I1, CPE, CTCFL, CXCL12, DCN, DDX5, DLK2,
DPYSL2, EEF1A1, EEF1B2, EGR1, EIF4A1, EIF4B, EMCN, FAM47E, FAU, FMO2, FMOD, FTH1, FTL, GAS6, GATA2, GPX3, HBEGF, HES1, HILPDA, HMGA2, HMGB2, HNRNPA1, HNRNPA2B1, HPGD, HSP90AA1,
HSPA1A, HSPB1, HSPB8, ID1, ID2, ID3, IGFBP3, INMT, IVNS1ABP, JUNB, KANK4, KRT14, KRT5, LAMC3, LARS2, LY6D, MAMDC2, MAT2A, MATN2, MN1, MRPS6, MSMB, MTNR1B, MYC, MYL6,
NACA, NCOA4, NDRG2, NOP53, NOP58, NR4A1, OAT, PDE6A, PDPN, PECAM1, PERP, PFDN5, PHYH, PPIA, PRELP, PRPH, PTGES3, PTMA, RBFOX3, RBM39, RIMS1, RNASE4, RPL10, RPL10A, RPL13,
RPL13A, RPL14, RPL15, RPL18, RPL18A, RPL19, RPL21, RPL23, RPL23A, RPL24, RPL3, RPL30, RPL32, RPL34, RPL35, RPL35A, RPL37A, RPL4, RPL41, RPL5, RPL6, RPL7, RPL8, RPL9, RPLP0,
RPLP1, RPS10, RPS11, RPS14, RPS15A, RPS16, RPS18, RPS19, RPS2, RPS23, RPS24, RPS25, RPS27A, RPS28, RPS29, RPS3, RPS3A, RPS4X, RPS5, RPS6, RPS7, RPS9, RSRP1, S100A6, SCPEP1,
SIK1, SLC35F1, SLC38A2, SLC5A3, SLIT3, SNU13, SOD1, SOX15, SQSTM1, SRD5A2, SRSF2, SRSF3, SRSF5, SRSF7, SYNDIG1L, TCP11, TGFBR3, TGM2, TIMP3, TKTL1, TMEM176B, TMSB4X, TNFAIP8, TOB1, TP63,
TRA2B, TRPC6, TRPT1, TSKU, TUBA1B, TUBB4B, TUG1, TXNIP, UPK1A, USP26, WSB1, ZAR1, ZSCAN25
